Gene list: TOM1
Species: Homo sapiens
Database: Harmonizome dataset CM4AI KOLF21J CRISPRi Gene Perturbation Atlas
Description: target of myb1 (chicken). This gene was identified as a target of the v-myb oncogene. The encoded protein shares its N-terminal domain in common with proteins associated with vesicular trafficking at the endosome. It is recruited to the endosomes by its interaction with endofin. Several alternatively spliced transcript variants encoding different isoforms have been found for this gene. [provided by RefSeq, Oct 2008] (NCBI Entrez Gene Database, 10043)
Set type: gene perturbation
Association: gene-gene perturbation associations by differential expression of gene A following perturbation of gene B
Measurement: gene expression by RNA-seq

Increased expression (222):
DCST1, KCNC2, ENPP6, SIX3, CELF6, ZNF575, PCDHGA2, RRH, SLC31A2, ARFGEF3, SNTN, NPIPA8, APOA1, LY6G6F, ZNF396, OXER1, ARHGEF15, PPP1R3C, SLC25A45, PRDM7, RAD9B, SRGN, SMIM38, MISP3, GFY,
VN1R1, AANAT, FOXN4, CACNG4, OLIG3, CCDC187, C6orf58, ARHGAP36, GJB5, PTTG2, SLC16A11, SOX14, ZNF560, TMEM191B, MAGEA6, PCDHB8, GPR151, PDZD9, SPESP1, MRTFA, C19orf67, LDHC, BRICD5, NCCRP1, BFSP2,
TRPC5OS, PRDM12, LGALS2, CLCN1, LOC122526780, NFILZ, PLAAT4, NRROS, LORICRIN, GCKR, KASH5, NCKAP1L, BSX, NPIPA7, CPLX1, ROPN1B, OR2L2, SPEM1, CCR4, TACR2, SAA2, TARM1, TAS1R2, FIMP1, HAL,
GPR85, LRRN4CL, OR7D2, VSIG2, REP15, LY6S, ACSL5, TMPRSS6, SLC9A3, APOBEC4, PDE1B, NPAP1, ASB15, LY86, PROP1, ABCC9, UPK3B, PLEKHG7, TAS2R5, SLC22A14, ACER1, LIPJ, OR5H6, ACTL10, CFAP99,
TSGA10IP, VSX2, MYH13, SLC2A5, BATF2, PRM1, FAM177B, ENTPD8, MS4A7, IL1B, CYP26B1, KLK12, C20orf144, CRYBB3, ADGRA1, ENTPD3, ANKRD62, CIDEA, ONECUT3, KRT17, CLEC7A, MYF6, KRTAP5-11, CH25H, TBX1,
ZC3H11D, TM4SF19, ADAM12, CNGB1, EOMES, FCER1G, GOLGA8M, GOLGA8R, GOLGA8T, LAMB4, GPR150, MOBP, PTPN22, SCNN1B, FCRL2, RHBDD3, NT5C1A, ZIM2, LHX2, BCL2L15, RIIAD1, PASD1, LEP, TGM6, SLX1A,
CCDC87, GREM1, LXN, PPP1R3G, POLE2, RASGRF1, RP1, HPGDS, OR4M2, MYOZ2, ASCL1, SNX18, TGM3, POTEI, LOC105378220, TRAF3IP3, PSORS1C2, AK8, TBC1D26, NOS2, GAD1, AGBL4, LAMA3, SLC13A4, ATF7,
PTGS1, SP140, ACOXL, SETDB1, HORMAD2, FAIM2, TMEM121, HPS4, LDOC1, DCST2, SCIN, TEKT2, SLC4A2, OR2A1, CCDC194, RSPH3, ZBTB8B, CCDC85A, COX7A1, KCNN2, ELAC2, MOB2, CHCHD3, PLS1, GREB1L,
RSPRY1, PLD5, FURIN, SLC1A3, UAP1L1, JAG2, RTL8C, ZNF460, USP37, KCNK6, SCAMP4, EVI5, CTDNEP1, ISY1, GNA12, TM2D2, ABCC10, HAUS5, PCBP1, AARSD1, SLC16A2, DMXL1

Decreased expression (103):
- FOXJ1 (forkhead box J1)
- CYB561D1 (cytochrome b561 family member D1)
- PODNL1 (podocan like 1)
- SH3BP5 (SH3 domain binding protein 5)
- ZNF319 (zinc finger protein 319)
- APOBEC3B (apolipoprotein B mRNA editing enzyme catalytic subunit 3B)
- PTH2R (parathyroid hormone 2 receptor)
- EXD1 (exonuclease 3'-5' domain containing 1)
- SOST (sclerostin)
- ZNF764 (zinc finger protein 764)
- KCTD12 (potassium channel tetramerization domain containing 12)
- GHRL (ghrelin and obestatin prepropeptide)
- PRSS50 (serine protease 50)
- NOD2 (nucleotide binding oligomerization domain containing 2)
- TP53INP2 (tumor protein p53 inducible nuclear protein 2)
- HCRTR1 (hypocretin receptor 1)
- EBF2 (EBF transcription factor 2)
- AKAP10 (A-kinase anchoring protein 10)
- CYP2J2 (cytochrome P450 family 2 subfamily J member 2)
- SLC16A6 (solute carrier family 16 member 6)
- RAMP1 (receptor activity modifying protein 1)
- GRAPL (GRB2 related adaptor protein like)
- NR4A2 (nuclear receptor subfamily 4 group A member 2)
- FLI1 (Fli-1 proto-oncogene, ETS transcription factor)
- PLK3 (polo like kinase 3)
- EFEMP2 (EGF-like fibulin extracellular matrix protein 2)
- FLACC1 (flagellum associated containing coiled-coil domains 1)
- TSHR (thyroid stimulating hormone receptor)
- TSNAXIP1 (translin associated factor X interacting protein 1)
- GRIN3B (glutamate ionotropic receptor NMDA type subunit 3B)
- MISO1 (mitochondrial inner membrane subdomain organizer 1)
- IRGM (immunity related GTPase M)
- TRPM2 (transient receptor potential cation channel subfamily M member 2)
- ADGRG3 (adhesion G protein-coupled receptor G3)
- UTS2B (urotensin 2B)
- EIF2S3B (eukaryotic translation initiation factor 2 subunit gamma B)
- C20orf204 (chromosome 20 open reading frame 204)
- ADIPOR1 (adiponectin receptor 1)
- PLA2G2A (phospholipase A2 group IIA)
- CBX8 (chromobox 8)
- TREH (trehalase)
- SPATA4 (spermatogenesis associated 4)
- ZNF285 (zinc finger protein 285)
- ACOT1 (acyl-CoA thioesterase 1)
- PEX12 (peroxisomal biogenesis factor 12)
- TNS1-AS1 (TNS1 antisense RNA 1)
- C6orf163 (chromosome 6 open reading frame 163)
- KLHL8 (kelch like family member 8)
- PRRT1 (proline rich transmembrane protein 1)
- GLIPR1L2 (GLIPR1 like 2)
- NIPAL4 (NIPA like domain containing 4)
- SMAD5 (SMAD family member 5)
- SPATA2L (spermatogenesis associated 2 like)
- KPNA6 (karyopherin subunit alpha 6)
- UBA2 (ubiquitin like modifier activating enzyme 2)
- TOM1 (target of myb1 membrane trafficking protein)
- MCUR1 (mitochondrial calcium uniporter regulator 1)
- DDX47 (DEAD-box helicase 47)
- CYP11A1 (cytochrome P450 family 11 subfamily A member 1)
- RBCK1 (RANBP2-type and C3HC4-type zinc finger containing 1)
- CDH1 (cadherin 1)
- MRPL4 (mitochondrial ribosomal protein L4)
- EWSR1 (EWS RNA binding protein 1)
- TGFB1I1 (transforming growth factor beta 1 induced transcript 1)
- MTHFS (methenyltetrahydrofolate synthetase)
- ACAT1 (acetyl-CoA acetyltransferase 1)
- HSD17B14 (hydroxysteroid 17-beta dehydrogenase 14)
- TMEM54 (transmembrane protein 54)
- PGK1 (phosphoglycerate kinase 1)
- VDR (vitamin D receptor)
- OSGEPL1 (O-sialoglycoprotein endopeptidase like 1)
- SH2D2A (SH2 domain containing 2A)
- TRPM6 (transient receptor potential cation channel subfamily M member 6)
- GABRR2 (gamma-aminobutyric acid type A receptor subunit rho2)
- PGAM5 (PGAM family member 5, mitochondrial serine/threonine protein phosphatase)
- PREPL (prolyl endopeptidase like)
- RGS14 (regulator of G protein signaling 14)
- MAML1 (mastermind like transcriptional coactivator 1)
- GAL3ST1 (galactose-3-O-sulfotransferase 1)
- ARHGAP12 (Rho GTPase activating protein 12)
- DDRGK1 (DDRGK domain containing 1)
- EPB41L4B (erythrocyte membrane protein band 4.1 like 4B)
- MLX (MAX dimerization protein MLX)
- RHOBTB1 (Rho related BTB domain containing 1)
- TNNC2 (troponin C2, fast skeletal type)
- SLC2A4RG (SLC2A4 regulator)
- ZFYVE28 (zinc finger FYVE-type containing 28)
- BICDL1 (BICD family like cargo adaptor 1)
- PPM1N (protein phosphatase, Mg2+/Mn2+ dependent 1N (putative))
- ZNF284 (zinc finger protein 284)
- PTAFR (platelet activating factor receptor)
- AGPAT3 (1-acylglycerol-3-phosphate O-acyltransferase 3)
- BTAF1 (B-TFIID TATA-box binding protein associated factor 1)
- RAB3IL1 (RAB3A interacting protein like 1)
- COA6 (cytochrome c oxidase assembly factor 6)
- PPM1A (protein phosphatase, Mg2+/Mn2+ dependent 1A)
- UTP4 (UTP4 small subunit processome component)
- HIF3A (hypoxia inducible factor 3 subunit alpha)
- CLDN3 (claudin 3)
- TMSB15B (thymosin beta 15B)
- ZNF350 (zinc finger protein 350)
- TTC27 (tetratricopeptide repeat domain 27)
- HSDL1 (hydroxysteroid dehydrogenase like 1)
